# ST-4042556

Organism: Homo sapiens
Source: Enrichr library LINCS L1000 Chem Pert Consensus Sigs
Set type: genes differentially expressed after treatment with a drug or compound
Resource: https://maayanlab.cloud/sigcom-lincs/#/Download

Up-regulated or higher (243):
TMEM87A RAB4A AQP8 ADH5 RRS1 GPR37 POLR3B HNRNPH3 CTSV POU4F1 IDO1 PDE3B MARCKSL1 FAM162A TMSB15A ELOA KHDRBS3 PSMD10 AIM2 SRP72 FASTKD5 KIF5B TRAPPC3 SCGB2A2 CD3D
TRPM4 PEA15 ESRP1 FCN1 TFAP2C TNFRSF21 MRFAP1L1 CORO1A IL32 SERF2 COL4A5 FLNB RBPMS HLA-DQB1 GIMAP4 CD83 EGF GNAS RAB25 EIF2B1 CDC42EP3 PLK2 GOLM1 SERPINA1 MPPED2
PRMT2 LAP3 HMG20B UGT2B17 NFATC3 ACP2 CD27 CKB DNAJC7 LUM TLR4 ZNF672 ARPC5 RNF7 DUS1L CCR7 HGD EIF2AK1 YKT6 DEFB1 GNA11 ARPC5L ZNF512B CD40 TCIM
FXYD3 SLC4A4 GBP1 FOXF1 GSTK1 PASK CELSR2 KRT10 MSLN MYLIP STAT1 PDIA3 PLPP1 CDA RPP38 SFTPA2 HSPB8 NVL ID4 CXCL9 KLK3 CALD1 TYW2 CNN1 HLA-DMB
CXCL10 KIF20A ZSCAN31 HEXA NR2F6 IMP3 CDS1 LRIG1 MEX3D ITK WDR1 MUC4 MAGEA3 GBP2 NDN DPYSL3 HLA-DOB EGR2 RAD23B GREB1 STAP1 MGP PRSS21 FIS1 PSMA4
CMTM6 SLC61A1 CMC2 SELENBP1 GALNT12 MUC16 LCMT2 ALOX5 PGAM1 PSRC1 UBAC1 CXCL13 ISG15 CWH43 KLK2 ATP6V0E2 SORBS2 ARHGAP44 PIN1 VPS28 EPHX1 HTR2B ATP8A1 TACSTD2 ANKRD10
POSTN GSPT1 ARHGDIB GZMA CCL19 NUDT4 COX17 DDX21 GASK1B MAP7 PDAP1 CAPZB LGALS3BP POU2AF1 MICALL1 UBE2N RCAN1 NUBP1 NLRP2 PLA2G2A MEIS2 HOXA10 MAGEB2 RXRA RNASET2
DKK1 PRKAR2A KLK11 SFTPB SCARB2 MAGEA12 SUSD4 ESRP2 NXN TJP2 RHOB CXADR SSX1 DLG5 NOP10 CTSH SGK1 CXCL11 EGLN1 SORD FUCA1 SYCP2 AMD1 CYB5R2 FNBP1
TESC FYB1 DHRS2 MAGEA1 DHRS1 SLC2A10 TRAF4 BANK1 SNAPC5 CNPY2 SFTPC PIEZO1 NES IFI44L NNT IL2RG UBE2E1 SMYD2 SOX11 REEP1 NAAA ALDH1A3 HHEX KCNS3 THEM6
UBA5 MPZL2 S100A10 UNC13B MLXIP NPR3 GSN SLC5A6 RPL10 HOXB7 GPR171 KRT7 CCL5 CLEC2B COMMD4 MAGEA6 UTP3 RPIA

Down-regulated or lower (246):
ACOT7, ACSL4, ACTL6A, ACVR1, ADCY2, ADD3, ADH1B, ADM, AGTR1, AHNAK2, AHR, AKR1C3, ALDOB, ALPL, ANPEP, AOX1, AP2A2, APBB2, APOB, AQP1, AQP3, AREG, ARMCX1, AZIN1, BCL3,
BICC1, CARMIL1, CCDC68, CCL20, CD320, CD36, CD55, CDC20, CDC25B, CDH17, CDO1, CEACAM5, CERS6, CFB, CFD, CHEK1, CHGB, CHN1, CHST7, CLEC3B, COCH, COL11A1, COL6A3, CPB1, CPT1A,
CTH, CTNNB1, CTSK, CXCL14, CXCL5, CXCL8, CYFIP2, CYP1B1, CYP26A1, CYP51A1, DCN, DDIT4, DDX3Y, DEPP1, DNAJC6, DPAGT1, DPYSL2, DSE, ECT2, EIF1AY, EMP1, ENPEP, ENPP1, ERAP1, ETV5,
EZR, F2RL1, FABP1, FADS1, FADS2, FAH, FBN2, FBXL12, FOXD1, FSTL1, FXYD1, GLS, GLUL, GMDS, GNG11, GPM6B, GPSM2, GRB7, GREM1, HBB, HDAC9, HEPH, HERPUD1, HLA-DQA1, HMGA1,
HMGCS1, HMOX1, HNRNPH1, HOXB2, HSD17B7, HSPA1A, HSPA8, HSPH1, IFITM1, IFRD1, IGFBP6, IL17RB, IL7R, IMPDH2, INSIG1, ITGA10, JAG1, KDM5D, KLHL21, KLHL24, KRT14, KRT19, KRT20, LACTB2, LGALS3,
LGALS4, LHFPL6, LYVE1, LZTFL1, MICAL1, MMD, MME, MMP1, MMP12, MMP19, MMP3, MSMO1, MT1E, MT1G, MT1H, MT1HL1, MT1M, MT1X, MUC13, MUC2, MYB, MYO15B, NDRG4, NMU, NPC1,
NPEPL1, NPTX2, NT5E, NTRK2, NTS, OLFM1, PCDH9, PCK1, PCSK5, PDE2A, PDGFD, PF4, PFKFB3, PHF20, PIBF1, PIK3CA, PIP5K1B, PLAGL1, PLAU, PLBD1, PLIN2, PLS3, PMP22, POLR2I, PPBP,
PPL, PROCR, PRPS2, PRSS3, PSMD2, PTN, PTPRG, RAB11FIP1, RBM39, RBP4, RCN1, REG1A, RELN, RETREG1, RIMS3, RIN2, RNF167, RPS4Y1, SDC4, SELENOP, SEMA3C, SERPINB1, SERPINB2, SERPINB5, SIK3,
SKAP2, SLC12A2, SLC19A2, SLC39A14, SLC43A3, SLCO4A1, SMOX, SOX9, SPAG9, SPON2, SPP1, SPRED2, SRC, SRGN, SRPX, STK39, STMN2, STT3A, STX1A, SYBU, TBC1D15, TBC1D31, TFPI, TGFBI, TGIF1,
THBD, THBS2, TIMP4, TM4SF1, TM4SF20, TMC5, TNFAIP6, TOP1, TRAF5, TRIM2, TSPYL5, TUBB2A, TUBB2B, TWIST1, UTP18, XPNPEP1, ZMIZ1, ZNF331, ZNF423, ZNF91, ZSCAN18
